Organism: Homo sapiens
Source: Enrichr library LINCS L1000 Chem Pert
Set type: genes differentially expressed after treatment with a drug or compound
Resource: https://clue.io/

Up-regulated or higher (70):
- ABCC5 (ATP binding cassette subfamily C member 5)
- ACKR3 (atypical chemokine receptor 3)
- ALCAM (activated leukocyte cell adhesion molecule)
- ALDOC (aldolase, fructose-bisphosphate C)
- AMIGO2 (adhesion molecule with Ig like domain 2)
- ASMTL (acetylserotonin O-methyltransferase like)
- BNIP3L (BCL2 interacting protein 3 like)
- BTG2 (BTG anti-proliferation factor 2)
- BTN3A2 (butyrophilin subfamily 3 member A2)
- CALM1 (calmodulin 1)
- CAMLG (calcium modulating ligand)
- CCNG2 (cyclin G2)
- CD44 (CD44 molecule (IN blood group))
- CH25H (cholesterol 25-hydroxylase)
- DDIT4 (DNA damage inducible transcript 4)
- DDX3Y (DEAD-box helicase 3 Y-linked)
- EFNA1 (ephrin A1)
- EIF4A2 (eukaryotic translation initiation factor 4A2)
- FOLR1 (folate receptor alpha)
- FOXO3 (forkhead box O3)
- FTH1 (ferritin heavy chain 1)
- GADD45B (growth arrest and DNA damage inducible beta)
- GATA6 (GATA binding protein 6)
- GOLGB1 (golgin B1)
- GSTM3 (glutathione S-transferase mu 3)
- H2AC25 (H2A clustered histone 25)
- H2AC6 (H2A clustered histone 6)
- H2BC21 (H2B clustered histone 21)
- H2BC5 (H2B clustered histone 5)
- H2BC8 (H2B clustered histone 8)
- HECA (HECA ribonucleoprotein granule regulator)
- HES1 (hes family bHLH transcription factor 1)
- HLA-E (major histocompatibility complex, class I, E)
- HOOK2 (hook microtubule tethering protein 2)
- ID2 (inhibitor of DNA binding 2)
- KDM3A (lysine demethylase 3A)
- KLHL24 (kelch like family member 24)
- MARCHF3 (membrane associated ring-CH-type finger 3)
- MARCKSL1 (MARCKS like 1)
- MKRN1 (makorin ring finger protein 1)
- MYO6 (myosin VI)
- NBPF10 (NBPF member 10)
- NEU1 (neuraminidase 1)
- PDPK1 (3-phosphoinositide dependent protein kinase 1)
- PRAF2 (PRA1 domain family member 2)
- RAP1GAP (RAP1 GTPase activating protein)
- RIOK3 (RIO kinase 3)
- RPL15 (ribosomal protein L15)
- RPL28 (ribosomal protein L28)
- RPL31 (ribosomal protein L31)
- RPS4Y1 (ribosomal protein S4 Y-linked 1)
- RRAGC (Ras related GTP binding C)
- RSRP1 (arginine and serine rich protein 1)
- SAT1 (spermidine/spermine N1-acetyltransferase 1)
- SCAMP1 (secretory carrier membrane protein 1)
- SCG5 (secretogranin V)
- SELENBP1 (selenium binding protein 1)
- SOX4 (SRY-box transcription factor 4)
- STAR (steroidogenic acute regulatory protein)
- STAT3 (signal transducer and activator of transcription 3)
- STXBP1 (syntaxin binding protein 1)
- TKTL1 (transketolase like 1)
- TNFRSF21 (TNF receptor superfamily member 21)
- TOB1 (transducer of ERBB2, 1)
- TSC22D3 (TSC22 domain family member 3)
- TTC3 (tetratricopeptide repeat domain 3)
- VIM (vimentin)
- YPEL5 (yippee like 5)
- ZMAT3 (zinc finger matrin-type 3)
- ZNF277 (zinc finger protein 277)

Down-regulated or lower (88):
ADIRF, ANXA1, ANXA3, ATAD2, BRCA1, BTG3, CAPN1, CCNA2, CCNE2, CDC25A, CDC6, CEBPG, CENPN, CENPU, COL3A1, COL5A1, CRYAB, CTSD, CXCL12, DCN, DONSON, DSCC1, DTL, EREG, FAH,
FANCI, FEN1, GINS1, GINS2, GINS3, H2AX, HAT1, HOXA10, HSPB8, ICAM3, IFRD2, IGL, INPP4B, JADE2, KDELR3, KRT23, LMNB1, LOX, LOXL1, LSM6, LUM, MALL, MCM10, MCM2, MCM4,
MCM5, MCM6, MCM7, MELK, MTHFD1, MYBL2, NES, NIBAN1, PARP2, PCLAF, PITX1, POSTN, RAD51, RFC3, RRM1, RRM2, RRS1, S100A7, S100A9, SCEL, SFN, SLC27A2, SPARCL1, SPC25, SRM,
SUV39H1, TARP, TGFB1, TLR4, TMPO, TMPRSS11E, TRIP13, TSPAN4, TUBA4A, TYMS, UBE2C, ZDHHC6, ZWINT

Set: LJP005 MCF7 24H-NU-7441-10
